# CPC019 A375 6H-BRD-K77480336-10.0

Organism: Homo sapiens
Source: Enrichr library LINCS L1000 Chem Pert
Set type: genes differentially expressed after treatment with a drug or compound
Resource: https://clue.io/

Up-regulated or higher (99):
ABLIM1, AGO2, AKR1C3, ANXA11, AOC3, APOE, APOOL, ARG2, ARID5B, ARL4A, ARL8B, ARMC1, ATG10, ATP1A1, ATP6V1F, B4GALT4, BCR, BTF3P11, C6orf62, CA12, CALCRL, CAMK1G, CCDC106, CCDC177, CCDC40,
CCL25, CCNA1, CEP135, CEP83, CERS4, CLDN7, CMPK1, CNOT4, CPNE3, DDB2, DGCR11, DGCR6L, DHRS7, DLEC1, DTNA, EDEM3, EIF4E, ELAVL2, ELOVL6, EMG1, ENC1, ERAP1, FAM163A, FBXL6, FGFR2,
FOXC2, FOXI1, FOXL1, GDF10, GNB2, GNL3L, GOLPH3, GSTM1, GYS1, HDGFL3, HKDC1, HOMER2, HSPA13, HYMAI, IGFBP1, ITGA10, KCND3, KCNJ12, KIF18B, KLC2, LAP3, LDLRAD4, MAPRE3, MPC2, NOSIP,
NR0B1, NR0B2, NR1H2, NRF1, OLFML2B, PRPF40A, PTK2B, PYY, RAP1GAP, RASGRF1, RSU1, SLC27A3, SMC1A, STOML2, STXBP1, SYK, TCERG1, TGFB2, UBQLN2, UGCG, UTP14A, XBP1, ZNF512B, ZNF816

Down-regulated or lower (87):
ABCC6 ACO2 ADD3 ADK AICDA AKT1 AMDHD2 ANKRD27 APAF1 APPBP2 ARHGEF40 ASB1 ATP2B1 ATP5MG ATP5MJ ATP6V0A1 BMAL1 BTN3A1 C2CD2 CASP10 CCL5 CD47 CD84 CDH18 CDKL5
CDKN2D CFLAR CHN2 CLOCK COL5A1 COX7C CPA2 CREBBP CTNNAL1 CTTN DAXX DBP DEFB1 EGFR EHMT1 EIF4G1 ELMO1 ENOPH1 FAM50A FGF18 FKBP4 FRZB FUBP1 FXYD6 GABRR2
GFI1B GM2A GPATCH3 GPR25 GSTA1 GTF2A1 GUCA2B H2AC8 H2AZ2 HGF HOXB8 HROB ITGB5 LIMK2 LSR MPP3 NGRN NOS2 NPRL3 NRAS OXA1L OXCT1 PHKG2 PRR16 PRUNE1
PTBP2 RPN1 SMYD3 SPDL1 STAT5B TAPBPL TBC1D9 TFDP1 TOR1A TRIB3 TWF2 ZNF821
